Ralimetinib dimesylate_HCT15
Homo sapiens, Harmonizome dataset Tahoe Therapeutics Tahoe 100M Perturbation Atlas

Ralimetinib dimesylate perturbation in HCT15 cell line (Tahoe Therapeutics)

Set type: drug perturbation
Association: gene-drug perturbation associations by differential expression of gene following drug perturbation
Measurement: gene expression by RNA-seq

Increased expression (100):
RAD51B, PCBP2, RPS3, PRELID2, LUC7L3, ANKRD11, PNISR, RPS12, AKAP9, ZNF292, PRRC2C, TMF1, NPM1, SRRM1, CDK19, TMTC2, SRSF11, ANKRD12, TAF15, NEBL, OGA, KTN1, KMT2E, HNRNPU, EIF3A,
IMMP2L, MATR3, HELZ, BCLAF1, YEATS2, PTEN, KMT2C, HYOU1, CDC42BPA, EGLN1, PCM1, SET, PHC3, MT2A, PLEKHA4, UACA, METTL15, USP33, USP47, MINDY2, GARS1, EPRS1, SETD5, PABPN1, HERC3,
LRBA, RPS17, OGT, RPL37A, RPL17-C18orf32, NUCB2, RPL36, MLLT3, SFPQ, PTP4A2, MNAT1, ENO1, CCNL1, ATRX, ANP32B, COG6, ESRP1, MTHFD2, CTDSPL2, PSAT1, LCOR, SREK1, B2M, DSCAM, PNN,
DSPP, ORC4, XPOT, CEP152, FAM13A, PGM3, RALGAPA2, MBNL1, RPL13A, SMYD3, CEP350, UFL1, RBFOX2, EIF2S2, EIF5, RPS6, YTHDC1, SUPT5H, SFXN1, CHMP5, TNRC6A, ZMYM2, ZFC3H1, WASHC4, PRKRIP1

Decreased expression (100):
- GAPDH (glyceraldehyde-3-phosphate dehydrogenase)
- AHNAK (AHNAK nucleoprotein)
- FAT1 (FAT atypical cadherin 1)
- NDRG1 (N-myc downstream regulated 1)
- LOC112694756 (uncharaterized LOC112694756)
- HSPA5 (heat shock protein family A (Hsp70) member 5)
- ERRFI1 (ERBB receptor feedback inhibitor 1)
- HNRNPA2B1 (heterogeneous nuclear ribonucleoprotein A2/B1)
- ARF4 (ARF GTPase 4)
- ACTG1 (actin gamma 1)
- PKM (pyruvate kinase M1/2)
- PABPC1 (poly(A) binding protein cytoplasmic 1)
- UBC (ubiquitin C)
- PHLDA1 (pleckstrin homology like domain family A member 1)
- EZR (ezrin)
- SERINC5 (serine incorporator 5)
- CANX (calnexin)
- TXNRD1 (thioredoxin reductase 1)
- EGR1 (early growth response 1)
- S100A10 (S100 calcium binding protein A10)
- RAB7A (RAB7A, member RAS oncogene family)
- SCD (stearoyl-CoA desaturase)
- LMAN1 (lectin, mannose binding 1)
- SLC2A3 (solute carrier family 2 member 3)
- POTEF (POTE ankyrin domain family member F)
- ARF1 (ARF GTPase 1)
- TPT1 (tumor protein, translationally-controlled 1)
- KRT19 (keratin 19)
- UBE2E2 (ubiquitin conjugating enzyme E2 E2)
- ANXA2 (annexin A2)
- HNRNPK (heterogeneous nuclear ribonucleoprotein K)
- P4HB (prolyl 4-hydroxylase subunit beta)
- FHIT (fragile histidine triad diadenosine triphosphatase)
- TBC1D22A (TBC1 domain family member 22A)
- MCL1 (MCL1 apoptosis regulator, BCL2 family member)
- DCBLD2 (discoidin, CUB and LCCL domain containing 2)
- SQSTM1 (sequestosome 1)
- EGFR (epidermal growth factor receptor)
- KRT18 (keratin 18)
- FUS (FUS DNA/RNA binding protein)
- GPRC5A (G protein-coupled receptor class C group 5 member A)
- SLC38A2 (solute carrier family 38 member 2)
- YBX1 (Y-box binding protein 1)
- CCND1 (cyclin D1)
- COPB2 (coat protein complex I subunit beta 2)
- HMGA1 (high mobility group AT-hook 1)
- VCL (vinculin)
- H1-0 (H1.0 linker histone)
- UGDH (UDP-glucose 6-dehydrogenase)
- PATJ (PATJ crumbs cell polarity complex component)
- HDLBP (high density lipoprotein binding protein)
- NFAT5 (nuclear factor of activated T cells 5)
- CD2AP (CD2 associated protein)
- SBF2 (SET binding factor 2)
- SLC2A1 (solute carrier family 2 member 1)
- MED13L (mediator complex subunit 13L)
- AGO2 (argonaute RISC catalytic component 2)
- TUBB (tubulin beta class I)
- INTS6 (integrator complex subunit 6)
- SDC4 (syndecan 4)
- SLC5A3 (solute carrier family 5 member 3)
- RPL8 (ribosomal protein L8)
- PGK1 (phosphoglycerate kinase 1)
- AFF4 (ALF transcription elongation factor 4)
- RPL4 (ribosomal protein L4)
- FRMD5 (FERM domain containing 5)
- RRBP1 (ribosome binding protein 1)
- DSG2 (desmoglein 2)
- DDX5 (DEAD-box helicase 5)
- KRT8 (keratin 8)
- TCF12 (transcription factor 12)
- RPS15 (ribosomal protein S15)
- FDPS (farnesyl diphosphate synthase)
- FNDC3B (fibronectin type III domain containing 3B)
- SEC31A (SEC31 homolog A, COPII component)
- RPL34 (ribosomal protein L34)
- MGAT5 (alpha-1,6-mannosylglycoprotein 6-beta-N-acetylglucosaminyltransferase)
- GNB1 (G protein subunit beta 1)
- UFM1 (ubiquitin fold modifier 1)
- SLC38A1 (solute carrier family 38 member 1)
- KDM7A (lysine demethylase 7A)
- NSD2 (nuclear receptor binding SET domain protein 2)
- TENM3 (teneurin transmembrane protein 3)
- APBB2 (amyloid beta precursor protein binding family B member 2)
- ARL6IP1 (ARL6 interacting reticulophagy regulator 1)
- INSIG1 (insulin induced gene 1)
- LARP4B (La ribonucleoprotein 4B)
- APP (amyloid beta precursor protein)
- CACNB4 (calcium voltage-gated channel auxiliary subunit beta 4)
- LDHA (lactate dehydrogenase A)
- PTPRK (protein tyrosine phosphatase receptor type K)
- PRKDC (protein kinase, DNA-activated, catalytic subunit)
- ACTN4 (actinin alpha 4)
- HBP1 (HMG-box transcription factor 1)
- ZC3H11A (zinc finger CCCH-type containing 11A)
- TPM4 (tropomyosin 4)
- TMSB10 (thymosin beta 10)
- KLF5 (KLF transcription factor 5)
- CDCP1 (CUB domain containing protein 1)
- MYO1E (myosin IE)
